Gene list: Gtf2Ird1 Insights Underpinning Williams-Beuren GSE81082 1
Species: Mus musculus
Database: Enrichr library RNAseq Automatic GEO Signatures Mouse
Study: GSE81082
Set type: genes differentially expressed between conditions of a GEO RNA-seq study

Up-regulated or higher (250):
Abcb5, Abcc3, Dcc, Abhd6, AC125149.1, AC125149.3, AC125149.4, AC132444.1, AC132444.2, AC132444.4, AC133103.1, AC133103.2, AC133103.4, AC133103.5, AC133103.6, AC133103.7, AC168977.1, Acsf2, Adh7, AI481877, Ak4, Ankrd22, Apol7a, Apol7b, Apol8,
Apol9a, Apol9b, Aqp5, Aqp9, Aqr, Arg2, Arhgap8, Arhgef26, Artn, Ate1, B2m, BC026585, Bicc1, Bola1, Brme1, Cbl, Ccdc60, Ccl1, Ccl2, Ccnb1, Ccser1, Cd207, Cdcp1, Ceacam1, Ceacam2,
Chit1, Chrm3, Ciita, Clca2, Colgalt2, Csnk2a1, Csprs, Csrnp3, Ctf2, Cwc22, Ahrr, Cyp7b1, D16Ertd472e, Daam1, Dcbld1, Dcdc2c, Defb12, Defb13, Defb15, Dennd4c, Dhtkd1, Dhx58, Dio2, Dlgap2, Dmrtb1,
Dppa5a, Dpysl4, Drd3, Echdc3, Epgn, Ephb1, Ercc4, Fabp5, Fam169a, Fam90a1a, Fbxo16, Fgf7, Fgfbp1, Gal3st2c, Galnt3, Glis1, Gm10653, Gm11784, Gm12093, Gm12495, Gm12625, Gm12663, Gm12664, Gm12790, Gm12816,
Gm12844, Gm12859, Gm13360, Gm15433, Gm17895, Gm18666, Gm20452, Gm21358, Gm2427, Gm29730, Gm38153, Gm4962, Gm5306, Gm5335, Gm6189, Gm7592, Gm8674, Gm9124, Gm9519, Gpr137b, Gpr161, Gsta1, Gsta4, Gsta5, Gtf2ird1,
Guca1a, Gucy1a1, H2-M10.4, H2-M2, H2-Q4, H2-T10, Hdac9, Hmgn3, Hspa1a, Hspa1b, Hsph1, Iars1, Idua, Ifi27l2a, Ifi44, Ifih1, Inpp5d, Iqcf1, Iqcf5, Irf9, Isg15, Kcnk15, Klk8, Lefty2, Lmx1a,
Lonp2, Loxhd1, Lrrn4, Malrd1, Marveld2, Mcm9, Mecom, Nmi, Nat8f2, Ncoa2, Nelfa, Neo1, Neto2, Nfe2l2, Ngef, Ngf, Nlrc5, Nod2, Arc, Nqo1, Nutm1, Oas1a, Oas1g, Oasl2, Or6c217,
P2ry1, P4ha2, Parp14, Parp8, Parp9, Pgcka1, Pglyrp1, Phf11a, Pramel52-ps, Prelid2, Prnd, Prr18, Pyy, Qtgal, Rasd2, Rbl1, Ric3, Rigi, Rmp64, Rnf213, Robo1, Rpl23a-ps4, Rptor, Samd12, Samhd1,
Scd3, Scn1a, Tdh, Sec14l2, Sel1l2, Sgms1, Sh3kbp1, Shroom2, Slc10a6, Slc14a1, Slc14a2, Slc16a14, Slc25a13, Slc66a2, Slfn10, Slfn2, Smim40-ps, Sp100, Sp110, Sp110-ps1, Sp140, Sp140l1, Sp140l2, Spdye4b, Spopfm3,
Sprr2h, Spz1, Stfa3, Stk32c, Stox1, Supt3, Tbc1d23, Tcstv1a, Tcstv2b, Tcstv2c, Tcstv5a, Tcstv6a, Tes, Tie1, Tmem72, Tnfrsf22, Tpo, Traf1, Ttc39b, Ulk4, Upp1, Ush2a, Usp18, Xaf1, Xpnpep1

Down-regulated or lower (250):
Wnt11 Pnpla5 Tgfb2 Lpar1 Acyp2 Krt75 Sync Rbm24 Vgll2 Fads3 Cyp2s1 Tbx2 Smoc1 Bmp4 Pvalb Timp3 Scube3 Lef1 Hspb2 Mgll Wfdc21 Dkkl1 Krtap20-20 Mrgprb3 Krtap13-22
Msx2 Tead2 Trim9 Krtap19-4 Slc16a5 Clu Egfl6 Acacb Grik5 Cyp2f2 Tac4 Hmgcs2 Cacng1 Fam163b Adamtsl5 Trim54 Mlycd Ccdc85a Adamtsl4 Gdpd2 Nmrk2 A4galt Ldlrad3 Krtap20-2 Ctsf
Smpx Spsb1 Krtap6-7 Map3k7cl Serpina1e Fabp4 Krtap15-1 Dio3 Mapk12 Ces2f Tnnt3 Ptp4a3 Peds1 Synpo2 D630045J12Rik P2ry4 Csrp2 Capn12 Wif1 Papln Slc24a3 Gli2 Nptxr Nav2 Atp6v1b1
Kcna5 Lrp3 Klhl41 Atp13a5 Kcnd1 Ablim2 Npr3 Wnt7b Maf Usp13 St3gal1 Gfpt2 Wnk2 Tnnt1 Hoxc13 Gli1 Myoz2 Pla2g5 Hspb7 Tafa5 Gm1110 Fgfr1 Rcan2 Sebox A530084C06RIK
D630039A03Rik Acot5 Ccl6 Rab43 Mn1 Sbk3 Thsd1 Tnnc2 Rgs9bp Tlcd3b Mustn1 Ism1 Ip6k3 Cuedc1 Eci1 Trim55 Tspan12 Camk2a Pfn2 Mlip Cmtm8 Sorbs3 Tmem150a Rflnb Cacnb1
Gyg1 AU021092 Tcap Lypd6 Yipf7 Cyp2w1 Unc5a Fzd1 Arl4d Tspear Ret Tmem64 Fam20c Fbxl7 Nlgn2 Wipf3 Adamts14 Carns1 Krt2 Faah Tox3 Phldb1 Cyp26b1 Sorcs2 Slc38a3
Alpk3 Foxq1 Trip10 Gm12551 Krtap20-22 Tfr2 Acsm1 AC109138.1 Cbx7 Slc7a8 Selenbp1 Atp1b1 Ucp3 Dnajb5 Capn9 Hsd3b7 Kcnc3 Krtap20-21 Shisa4 Kcnq4 Ankrd2 Cox7a1 Coq10a Awat1 Actc1
Gfra2 Tmem8b Slc46a1 Hspa2 Krtap20-23 Apobec2 Thpo Lims2 Ggt1 Cpt1b Krtap6-1 Tpsab1 Rbpms Pou3f3 Rorc Krtap6-3 Cadm3 Plin5 Rph3al Ramp2 Lrrc30 Slc34a2 Retnla Podxl2 Vwa7
Hsd17b14 Shisa2 Cntfr Eef2k Npr2 Csrp3 Col22a1 Mybph Sobp Ngfr Fabp3 Tspan7 Paqr5 Rho Skint10 Ccdc8 Shh Fgfrl1 Lurap1l Sdk1 Slc28a1 Rarres1 Bdkrb1 Coro6 Pdlim3
Ncam1 Wnk4 Krt84 Asb15 Tagln Ptch2 Cited4 Cyp1a1 Reck Rpl3l Slc6a19 Krtap6-6 Lgr6 Mtfp1 Lmod2 Slc4a1 Art5 Padi3 F3 Ccl27al Cercam Sphk1 Tnni2 Krt36 Bmp6
